canrenoic acid-6783
Homo sapiens, Harmonizome dataset CMAP Signatures of Differentially Expressed Genes for Small Molecules

Set type: small molecule perturbation
Association: gene-small molecule associations by differential expression of gene following small molecule perturbation
Measurement: gene expression by microarray

Increased expression (100):
ABCC3, ALOX15, AMPD1, AP5Z1, AQP4, ARAP1, ATP2A3, BAIAP3, BBS9, CACNB1, CCL27, CCL7, CD40, CDC42EP2, CDK6, CEP250, CHKB, CHRNE, CLTA, CSNK1G1, CYP2W1, DCTN1, DNAJC28, DNAJC4, EIF4E2,
ERCC2, ERO1A, ETV6, FASLG, FBXL7, FCN2, FLNC, FOXO4, GHRHR, GJA8, GPR21, GRIK5, H1-6, HAAO, HFE, HOXA10, ICOSLG, IGF2-AS, IGHM, KCNAB2, KCNJ5, KCNS1, KLRB1, LILRB3, LOXL2,
LPCAT4, LRRFIP1, MCAM, MEAK7, MEG3, MORN1, MR1, NDUFB7, NEURL1, NRSN2, NUPR1, P2RX1, PCNX2, PGAM2, PHEX, PIDD1, PLIN2, PLPPR2, PMS2P2, PPP2R1B, PRKCA, PRR4, PSD3, PSD4, PTAFR,
QTGAL, RAPGEF1, RRN3P1, RTEL1, RUSC2, SEMA3F, SERGEF, SERPINI2, SIVA1, SLC1A4, SLC1A7, SLC9A7, TBC1D2, TLR8, TMPRSS4, TNFAIP3, TOP3B, UBTD1, VASH2, VPS13B, WAPL, WDR19, WDR62, ZC3H7B, ZNF280A

Decreased expression (99):
- ACTG2 (actin gamma 2, smooth muscle)
- ADCY6 (adenylate cyclase 6)
- ADGRE5 (adhesion G protein-coupled receptor E5)
- ARC (activity regulated cytoskeleton associated protein)
- ARID3B (AT-rich interaction domain 3B)
- ARRB1 (arrestin beta 1)
- AUH (AU RNA binding methylglutaconyl-CoA hydratase)
- AXIN1 (axin 1)
- AZI2 (5-azacytidine induced 2)
- B4GALT2 (beta-1,4-galactosyltransferase 2)
- BAX (BCL2 associated X, apoptosis regulator)
- BPGM (bisphosphoglycerate mutase)
- C6orf47 (chromosome 6 open reading frame 47)
- CASD1 (CAS1 domain sialic acid O acetyltransferase 1)
- CCP110 (centriolar coiled-coil protein 110)
- CD302 (CD302 molecule)
- CDC73 (cell division cycle 73)
- CENPT (centromere protein T)
- CRY2 (cryptochrome circadian regulator 2)
- DGAT1 (diacylglycerol O-acyltransferase 1)
- DMTF1 (cyclin D binding myb like transcription factor 1)
- DNAJC12 (DnaJ heat shock protein family (Hsp40) member C12)
- EAF2 (ELL associated factor 2)
- ELOVL4 (ELOVL fatty acid elongase 4)
- FAAH (fatty acid amide hydrolase)
- FAM114A2 (family with sequence similarity 114 member A2)
- FERRY3 (FERRY endosomal RAB5 effector complex subunit 3)
- FMO4 (flavin containing dimethylaniline monoxygenase 4)
- GLB1L2 (galactosidase beta 1 like 2)
- H2AC14 (H2A clustered histone 14)
- H2AJ (H2A.J histone)
- HAUS6 (HAUS augmin like complex subunit 6)
- HCFC2 (host cell factor C2)
- HIRA (histone cell cycle regulator)
- HOXC8 (homeobox C8)
- IFI35 (interferon induced protein 35)
- IFI6 (interferon alpha inducible protein 6)
- IFITM1 (interferon induced transmembrane protein 1)
- IFT70A (intraflagellar transport 70A)
- IREB2 (iron responsive element binding protein 2)
- ISG15 (ISG15 ubiquitin like modifier)
- KATNIP (katanin interacting protein)
- KDM8 (lysine demethylase 8 (putative))
- KLK5 (kallikrein related peptidase 5)
- KRT8P12 (keratin 8 pseudogene 12)
- LHX6 (LIM homeobox 6)
- LOC100287590
- LRCH1 (leucine rich repeats and calponin homology domain containing 1)
- LZTFL1 (leucine zipper transcription factor like 1)
- MANEA (mannosidase endo-alpha)
- MAP3K2 (mitogen-activated protein kinase kinase kinase 2)
- MCC (MCC regulator of Wnt signaling pathway)
- MEIS3P1 (Meis homeobox 3 pseudogene 1)
- MFAP2 (microfibril associated protein 2)
- MFSD11 (major facilitator superfamily domain containing 11)
- MGC12488
- MSANTD2 (Myb/SANT DNA binding domain containing 2)
- MYO1D (myosin ID)
- NAA50 (N-alpha-acetyltransferase 50, NatE catalytic subunit)
- NIPAL2 (NIPA like domain containing 2)
- NNAT (neuronatin)
- NUBPL (NUBP iron-sulfur cluster assembly factor, mitochondrial)
- OSMR (oncostatin M receptor)
- PCDHGB5 (protocadherin gamma subfamily B, 5)
- PIP5K1C (phosphatidylinositol-4-phosphate 5-kinase type 1 gamma)
- PLA2G12A (phospholipase A2 group XIIA)
- PLCB3 (phospholipase C beta 3)
- PLXNA3 (plexin A3)
- POLR3F (RNA polymerase III subunit F)
- POTEKP (POTE ankyrin domain family member K, pseudogene)
- PRPH (peripherin)
- RHPN1-AS1 (RHPN1 antisense RNA 1)
- RNF126P1 (ring finger protein 126 pseudogene 1)
- SCML1 (Scm polycomb group protein like 1)
- SHARPIN (SHANK associated RH domain interactor)
- SKA1 (spindle and kinetochore associated complex subunit 1)
- SLC20A2 (solute carrier family 20 member 2)
- SLC25A21 (solute carrier family 25 member 21)
- SLIT2 (slit guidance ligand 2)
- SMR3A (submaxillary gland androgen regulated protein 3A)
- SNHG20 (small nucleolar RNA host gene 20)
- TFAP4 (transcription factor AP-4)
- TLN1 (talin 1)
- TM9SF3 (transmembrane 9 superfamily member 3)
- TNS2 (tensin 2)
- TRIM5 (tripartite motif containing 5)
- TSPAN1 (tetraspanin 1)
- TUBA3C (tubulin alpha 3c)
- USP36 (ubiquitin specific peptidase 36)
- VCPIP1 (valosin containing protein interacting protein 1)
- ZFP30 (ZFP30 zinc finger protein)
- ZNF227 (zinc finger protein 227)
- ZNF273 (zinc finger protein 273)
- ZNF365 (zinc finger protein 365)
- ZNF408 (zinc finger protein 408)
- ZNF428 (zinc finger protein 428)
- ZNF516 (zinc finger protein 516)
- ZNF623 (zinc finger protein 623)
- ZNF675 (zinc finger protein 675)
